CPC006 WSUDLCL2 6H-perhexiline maleate-10.0
Homo sapiens, Enrichr library LINCS L1000 Chem Pert

Set type: genes differentially expressed after treatment with a drug or compound
Resource: https://clue.io/

Up-regulated or higher (81):
- ACAA2 (acetyl-CoA acyltransferase 2)
- ADH5 (alcohol dehydrogenase 5 (class III), chi polypeptide)
- ADK (adenosine kinase)
- ANGEL2 (angel homolog 2)
- ARF6 (ARF GTPase 6)
- ARFRP1 (ARF related protein 1)
- ARIH1 (ariadne RBR E3 ubiquitin protein ligase 1)
- ARTN (artemin)
- ASB8 (ankyrin repeat and SOCS box containing 8)
- ASCC3 (activating signal cointegrator 1 complex subunit 3)
- ATP4B (ATPase H+/K+ transporting subunit beta)
- ATP6V1D (ATPase H+ transporting V1 subunit D)
- ATRX (ATRX chromatin remodeler)
- C11orf71 (chromosome 11 open reading frame 71)
- C2CD5 (C2 calcium dependent domain containing 5)
- CA14 (carbonic anhydrase 14)
- CBLL1 (Cbl proto-oncogene like 1)
- CCDC33 (coiled-coil domain containing 33)
- CCDC40 (coiled-coil domain 40 molecular ruler complex subunit)
- CCND2 (cyclin D2)
- CDHR1 (cadherin related family member 1)
- CDK6 (cyclin dependent kinase 6)
- CHAC1 (ChaC glutathione specific gamma-glutamylcyclotransferase 1)
- CHRNG (cholinergic receptor nicotinic gamma subunit)
- CLU (clusterin)
- CTSE (cathepsin E)
- CTTN (cortactin)
- CYLD (CYLD lysine 63 deubiquitinase)
- CYP2E1 (cytochrome P450 family 2 subfamily E member 1)
- CYP2R1 (cytochrome P450 family 2 subfamily R member 1)
- CYP4F11 (cytochrome P450 family 4 subfamily F member 11)
- DDB2 (damage specific DNA binding protein 2)
- DECR2 (2,4-dienoyl-CoA reductase 2)
- DENR (density regulated re-initiation and release factor)
- DLEC1 (DLEC1 cilia and flagella associated protein)
- ELOC (elongin C)
- ENSA (endosulfine alpha)
- EPOR (erythropoietin receptor)
- ERLIN1 (ER lipid raft associated 1)
- FRMPD1 (FERM and PDZ domain containing 1)
- GABBR2 (gamma-aminobutyric acid type B receptor subunit 2)
- GATA3 (GATA binding protein 3)
- GPER1 (G protein-coupled estrogen receptor 1)
- GPRASP3 (G protein-coupled receptor associated sorting protein family member 3)
- H4C4 (H4 clustered histone 4)
- HBS1L (HBS1 like translational GTPase)
- HECA (HECA ribonucleoprotein granule regulator)
- HLA-DOA (major histocompatibility complex, class II, DO alpha)
- HLTF (helicase like transcription factor)
- IGF2R (insulin like growth factor 2 receptor)
- IL13RA1 (interleukin 13 receptor subunit alpha 1)
- IL17RC (interleukin 17 receptor C)
- INE1 (inactivation escape 1)
- INVS (inversin)
- IPO9 (importin 9)
- ITCH (itchy E3 ubiquitin protein ligase)
- ITGA4 (integrin subunit alpha 4)
- KHDRBS3 (KH RNA binding domain containing, signal transduction associated 3)
- KRT31 (keratin 31)
- LHFPL6 (LHFPL tetraspan subfamily member 6)
- MIA2 (MIA SH3 domain ER export factor 2)
- NOTCH1 (notch receptor 1)
- NPEPL1 (aminopeptidase like 1)
- NUDT21 (nudix hydrolase 21)
- PARD3 (par-3 family cell polarity regulator)
- PKLR (pyruvate kinase L/R)
- PLPBP (pyridoxal phosphate binding protein)
- PPP2R5D (protein phosphatase 2 regulatory subunit B'delta)
- PRY (PTPN13 like Y-linked)
- PSG3 (pregnancy specific beta-1-glycoprotein 3)
- REEP4 (receptor accessory protein 4)
- RNF34 (ring finger protein 34)
- RPA1 (replication protein A1)
- RREB1 (ras responsive element binding protein 1)
- SOX11 (SRY-box transcription factor 11)
- THAP9 (THAP domain containing 9)
- TRAPPC3 (trafficking protein particle complex subunit 3)
- TRIM13 (tripartite motif containing 13)
- XIST (X inactive specific transcript)
- ZKSCAN5 (zinc finger with KRAB and SCAN domains 5)
- ZNF646 (zinc finger protein 646)

Down-regulated or lower (37):
- ACO2 (aconitase 2)
- AKAP13 (A-kinase anchoring protein 13)
- ALX3 (ALX homeobox 3)
- APEH (acylaminoacyl-peptide hydrolase)
- APRT (adenine phosphoribosyltransferase)
- ATP2B2 (ATPase plasma membrane Ca2+ transporting 2)
- ATP5F1D (ATP synthase F1 subunit delta)
- BCKDK (branched chain keto acid dehydrogenase kinase)
- BDH2 (3-hydroxybutyrate dehydrogenase 2)
- BMP2K (BMP2 inducible kinase)
- CA4 (carbonic anhydrase 4)
- CENPS (centromere protein S)
- CLDN7 (claudin 7)
- FHL1 (four and a half LIM domains 1)
- FKBP4 (FKBP prolyl isomerase 4)
- GART (phosphoribosylglycinamide formyltransferase, phosphoribosylglycinamide synthetase, phosphoribosylaminoimidazole synthetase)
- GNAQ (G protein subunit alpha q)
- HDAC6 (histone deacetylase 6)
- HEMK1 (HemK methyltransferase 1, mitochondrial release factors N(5)-glutamine)
- HEY1 (hes related family bHLH transcription factor with YRPW motif 1)
- HSPH1 (heat shock protein family H (Hsp110) member 1)
- IPO7 (importin 7)
- ITGB5 (integrin subunit beta 5)
- ITGB6 (integrin subunit beta 6)
- KLK13 (kallikrein related peptidase 13)
- LPGAT1 (lysophosphatidylglycerol acyltransferase 1)
- MELK (maternal embryonic leucine zipper kinase)
- NCK2 (NCK adaptor protein 2)
- NIPSNAP1 (nipsnap homolog 1)
- OAZ2 (ornithine decarboxylase antizyme 2)
- PIK3C3 (phosphatidylinositol 3-kinase catalytic subunit type 3)
- PTPN22 (protein tyrosine phosphatase non-receptor type 22)
- SMG7-AS1 (SMG7 antisense RNA 1)
- ST18 (ST18 C2H2C-type zinc finger transcription factor)
- TBC1D1 (TBC1 domain family member 1)
- TCF12 (transcription factor 12)
- TMEM109 (transmembrane protein 109)
